Organism: Homo sapiens
Source: Enrichr library LINCS L1000 Chem Pert Consensus Sigs
Set type: genes differentially expressed after treatment with a drug or compound
Resource: https://maayanlab.cloud/sigcom-lincs/#/Download

Up-regulated or higher (249):
CASP3, SCAF4, GNAS, STIP1, BEX1, ADGRL2, MTUS1, PAXIP1, SMAD7, NUCLEOLIN, KAZN, HNRNPD, PHACTR2, MAGEA1, MCM3, NCAPD3, STAB1, FANCL, PRC1, MTRR, ASCC3, HEATR1, COL3A1, TASOR2, TIMELESS,
PARP1, GRK5, DNMT1, KCNK3, PMP22, KIF20A, BHMT2, NSF, TIMM17A, GTF2H4, FUT1, SPON1, MCM6, ASPM, DLD, MSX1, TAF2, RBM34, LMNB1, PPP2R1B, RHOA, HNRNPAB, FLRT3, IDH3A, LAMB1,
AOPEP, HNRNPM, TMEM176B, RBM6, RPS4Y1, CCNE1, PNN, KRT16, TMEM176A, FSTL1, ANKRD27, RAB8A, SUPV3L1, MPPED2, MGP, PTP4A3, OLFM1, COL16A1, IGFBP4, NUP160, AMIGO2, CENPE, DSG3, SUB1, PNP,
MCM10, ANKRD10, CTPS1, COL5A2, ENG, HERC1, ZNF146, RTN2, CYTL1, LUM, FADS3, ANPEP, MRPL19, FEN1, LAMP5, IGSF3, EPB41L3, ACIN1, FNDC3B, AKAP12, PCLAF, CA3, NETO2, PLXNA2, FBN2,
ELAC2, HOXC10, GABRE, NAA15, CELSR1, AGAP1, VPS72, DESI2, NOP56, DAPK1, LPCAT1, REV3L, ICE1, GOLGA4, EML3, RFTN1, C1QB, BRIX1, ADORA2B, PIK3R4, OPN3, SKP2, RANBP2, NPR3, ANGPT1,
P3H1, CHST2, CDH11, SH3BP4, CBX1, ATP1A2, PPA1, PDLIM5, CDKN2A, TAGLN, DNM1L, FZD2, CDC20, COMP, NOTCH2, NIPA2, EPB41L2, CCDC86, CA12, NEFH, RBM28, HOXB6, CALCA, TNC, MTCL1,
PRKCB, HOXB2, PRPF4, SLC26A2, FRMD4B, CEP170, CUL1, CD320, MEST, AURKB, MMP2, ELP1, KRT14, FMOD, FABP5, IGFBP2, SLC20A1, CENPF, ACTB, ATP2A2, NRIP1, ANP32E, KIF5B, CCT5, NARS2,
TOP2A, CTSB, ANO1, SRSF1, RET, TNFRSF21, SNX7, PAFAH1B1, CHGB, NRCAM, TCF4, TRRAP, SOX11, TENT4A, GRSF1, SLC24A3, RRBP1, AOC1, DMXL2, MGAT2, TGM2, EIF4G1, DUSP7, TPD52, RRM2,
TRIO, GSTA4, ADCY9, ADAMTS3, DST, RASIP1, CASK, BTBD3, TIMP1, TUBG1, CYP26B1, SLC29A2, TYMS, SLC16A1, HNRNPR, RUFY3, MAGEA4, LAP3, KANK1, PTPN13, COL4A1, CADM1, TMEM158, TRPS1, SIX1,
IGFBP5, MAP3K4, TFF3, TENM3, PCNA, TENM4, CXCL13, MAGEA12, CASD1, HTATSF1, SCG2, CP, CLIC5, SLC35D1, EZH2, TAF5, MACF1, GRIA2, SERPING1, CRY1, ZBTB35, HNRNPA2B1, SYNC, ZZEF1

Down-regulated or lower (242):
ALDH5A1, SPINT2, AKR1A1, PSME1, DKK1, GALC, YPEL5, CDKN1A, GCA, TSPAN8, CLDN8, GDF15, NUDT4, WWOX, NR4A1, DDT, CTSH, PIR, SHC1, KLF6, CEACAM6, EPCAM, PRKCH, GCHFR, CXADR,
RNF128, MGAM, PPP2R3C, STOM, FBP1, ZNF267, CETN2, GYPC, TYRP1, ZNF274, AHSG, NCF2, BCL2A1, ACSM3, NKG7, ANXA1, ARG2, NQO1, ADM, DEFB1, DNAJB1, ABHD4, GUK1, CSTA, FAXDC2,
PGAP3, JOSD1, ARG1, PLBD1, SKAP2, THBD, APOA2, DSG2, MARCKS, TACSTD2, APOH, ARHGAP15, DCXR, P2RY13, DDIT4, CXCL8, CD3E, FABP1, NUPR1, MRPL40, ACAT2, RASGRP1, APOB, CRYM, TRAPPC2L,
TSPAN31, HAL, GSTZ1, PLGRKT, RBM47, REEP5, CD99, CD40, MT1G, CCL5, LY75, TFDP2, MAGT1, HOPX, AGA, ARNT2, SERPINB6, MSMO1, PTPRK, AQP9, FOSL2, KLF2, PON3, LXN, PDE4B,
GRB7, CNN2, EVI2A, CD44, FOSB, PPOX, FOLR1, ALDH3B1, HTATIP2, ABLIM1, SAT1, CYBRD1, OFD1, ERGIC3, GADD45B, PCK2, FGFR3, SGK1, SLC25A14, CYP4F3, ATF3, MAFF, CPE, GRN, LITAF,
CXCL5, PIK3IP1, LSP1, GRAMD1C, IL2RG, LTF, PHGDH, CSGALNACT1, RPL36, TMEM134, ALCAM, ADD3, F2RL1, SULT1A1, RAB31, ZBTB16, DHRS7, LST1, BLVRB, IFITM1, JUNB, QPCT, PDK4, DEPP1, KLF9,
GADD45A, POLD4, ALDH6A1, MSRB1, SIRT5, LCP1, DHRS3, ZNF140, SELENBP1, DMAC2L, ORAI3, DRC9, JUN, ZNF544, DHRS9, VRK3, TESC, KLRB1, TSC22D3, RBL2, BPI, CFAP298, DAXX, CITED2, TMEM14B,
PADI2, MS4A1, ICAM3, RBKS, TMT1A, MAP1LC3B, LGALS3, FAM13A, MT1F, CYP4B1, HBZ, PYCARD, FABP7, CAPG, STC1, TGFA, TNFSF10, PHF1, TGFBR2, STXBP2, PDZK1IP1, CCNB1IP1, SESN1, AQP3, SARAF,
DIAPH2, NIPSNAP1, OSER1, S100P, RHOB, HLA-DRB1, BLNK, ZFP36, SELENOW, KDM3A, ADAT1, PKIG, LY96, PAH, VAMP8, UGT2B28, CAST, SURF1, IGBP1, SLC38A2, BIRC3, DDB2, ATRAID, ALDOB, CTSS,
SPINK1, BHLHE41, KYNU, CD27, EFCAB14, IFT27, TSPAN6, PDCD4, HHEX, MLF1, LCN2, DOK5, CD86, RNF167, PPDPF, ARL4A, DENND2D

Gene list: Benzbromarone
